# Transcriptome Keratinocytes Hpv16 Oncogene GSE124357 1

Organism: Homo sapiens
Source: Enrichr library RNAseq Automatic GEO Signatures Human
Set type: genes differentially expressed between conditions of a GEO RNA-seq study

Up-regulated or higher (250):
A2ML1, ABAT, ABBA01000934.1, ABI3BP, ACKR3, ACSL1, ADAMTS9, ADGRG2, ADGRL2, ADGRL3, ADIRF, AHNAK2, AJAP1, ALDH1A1, ALDH1A3, ALDH3B1, ARK2C, ARSD, ASAP3, B4GALT4, BBOX1, BSCL2, CAMK2N1, CCDC47, CCDC80,
CCND1, CD24, CD72, CDA, CDH1, CDH18, CDH2, CDH4, CDK14, CDKN2B, CLEC10A, CMKLR2, CMPK2, CNTN3, COL12A1, COL5A1, CPA4, CPPED1, CTC-518B2.8, CTD-3088G3.8, CTDSPL, CTTNBP2, CYB5R1, CYBRD1, CYFIP2,
CYP2C18, DDX60, DDX60L, DENND11, DHX58, DMBT1, DNER, DPYSL2, EMP1, EPSTI1, FAM167A, FAM20C, FARP2, FBN1, FILIP1L, FN1, FPR1, FRAS1, GABRP, GBP1, GBP3, GBP6, GCNT1, GDA, GJA5,
GLUL, GPRC5A, GPRC5B, H2BC21, HEG1, HEPHL1, HERC6, HSF2BP, HTRA1, IFI27, IFI44, IFI44L, IFI6, IFIH1, IFIT1, IFIT3, IFITM1, IFNK, IGFBP3, IL1R1, IRX3, ISG15, ITGB8, JPH2, KCNMA1,
KCTD11, KLK10, KLK11, KLK5, KLK6, KLK7, KLK8, KRT15, KRT16, KRT4, L1CAM, LBH, LIMCH1, LRP11, MACC1, MAFB, MAL, MAL2, MALL, MAP1B, MAP2, MCF2, MEIS3, MELTF, MFAP5,
MGAM, MGAT4A, MGAT5B, MGMT, MIMS2, MMP2, MMP28, MOK, MT1E, MUC16, MX1, MX2, MYH14, MYO1B, NEBL, NEK9, NID2, NLGN4X, NOS1, NPNT, NREP, NTN4, NUAK1, OAS1, OAS2,
OAS3, OTOGL, PARP9, PCDH1, PCDHB13, PCDHB14, PCDHB15, PCDHB18P, PCDHB2, PCDHB8, PDE1C, PDE6H, PLCB4, PLD5, PLEKHH2, PLPP3, PMEPA1, PNLIPRP3, PORCN, PPFIA2, PRICKLE1, PRR15, PRR16, PRSS23, PSG1,
PSG5, PSG6, PTPRM, QPCT, REPS2, RGS21, RGS4, ROR1, ROS1, RP11-295K3.1, RPS6KA2, RSAD2, RTL6, S1PR3, SAMD9, SAMD9L, SAMHD1, SCEL, SCNN1A, SEC14L2, SERPINB13, SERPINB7, SERPINE1, SFRP1, SLC16A2,
SLC26A2, SLC46A3, SLC8A1, SLCO2A1, SLIT3, SP110, SPHKAP, SPOCK1, SPRR1B, SPTLC3, ST3GAL1, STAC, STAT1, SULF2, SULT1E1, SUSD5, SYCE3, SYT8, SYTL2, TAF7, TAGLN, TENM3, TGFB2, TGM1, THBS1,
TIMP2, TIMP3, TLN2, TMEM63C, TMTC1, TNIK, TNNI2, TOM1L2, TP53INP2, TPM1, TSPAN1, TSPYL4, TTC9, TTN, UGT1A6, VCAN, VSTM2L, WNT5A, WWC3, XYLT1, ZNF185, ZNF365, ZNF702P, ZNF704, ZSCAN18

Down-regulated or lower (250):
BDH1, SEMA6B, DLL3, RAD50, ALX1, GAGE1, LCP1, ALKBH2, TNFRSF8, MAGEA11, LETM2, IGFBP4, YBX2, VPS16, TM7SF3, CDC25B, ANKLE1, PTER, TMC5, RAP1GAP2, PYCR1, THBD, CNTNAP1, SEC23B, F12,
PHF2P2, TRIB3, MYRF, GINS1, PRDM15, P3H4, SMOC2, CGREF1, CYB561, ZBED10P, RBM38, GTF3A, CD93, RGS16, POU2F2, TMEM268, PHLDA2, LHX6, S100A14, MEST, RTL8B, ICAM1, SLFN11, IKZF3, DUSP2,
NUDT8, BCAT1, TMEM92, FZD8, RUNX3, RBM15, DDRGK1, NIPAL4, LARGE2, PLCB2, UCHL1, B3GALNT1, NRIP3, PLPP2, APBA2, HOXB7, ZNF239, FCHO1, GAL, GAGE2E, CECR7, CT55, LY75, COCH, MGME1,
KAZN, SMPDL3B, FKBP10, STOM, PAPSS2, CCDC88C, GSTM3, SORD, CD68, FHIT, SLC6A17, TCOF1, GAGE12J, KIZ, FUCA2, DNAJA4, POGLUT3, UPP1, COL8A2, FBLN1, GAGE12D, PEAR1, AUTS2, GLS2, PAK1,
MYBPC1, P2RX5, NSFL1C, TP63, DENND2D, TFR2, ISYNA1, FKBP4, HAS3, DUSP9, NCKAP5, ANKEF1, NDN, ODC1, BAIAP2L2, QNG1, NMRAL1, AC025335.1, RIBC2, RIN2, NOP56, ZBTB10, RAMP2, MAPK13, MAT1A,
HMGA1, SLC27A2, B3GNT9, SLC12A8, ARG2, DPYSL3, TP53, BST2, MCIDAS, DNAH3, NCR3LG1, LAGE3, FUT4, GAB4, TBC1D30, RRAD, LY75-CD302, FOXA2, ZNF473, FOXRED2, TUBA3C, PRSS12, ACTL8, HOXD11, PAGE5,
CXorf49B, CDIP1, HBA1, APC2, IL27RA, GALNT14, CRABP2, SPTBN2, RYR1, HES7, INPP1, GAGE12C, ANO1, PLEKHG4, DBNDD2, SLC43A3, FOLH1, GAGE12H, TAGLN3, GAGE2A, TEX19, CGAS, FOXG1, NNT, WDR72,
PHETA2, HSPA2, PGF, HPDL, CPNE7, RPP25, HTATIP2, KCNS3, SNRPB, KIF16B, FGFBP1, CTSH, PAGE1, APOBEC3B, PRRX1, GALNTL6, BRME1, FKBP11, DERL3, SORL1, MRPS26, GDF15, ELOVL3, AMN, CATSPERZ,
TRAF5, FAM81A, EPPK1, CLDN7, BATF3, PGAM5, SLC7A8, WNK3, ADAM8, ZBED3, DHRS2, MGA, CTC-273B12.7, ICAM5, HS6ST2, KLHL35, ERVMER34-1, CCND2, DDB2, INA, DGAT2, MTFP1, KBTBD11, ADAMTS3, LMCD1,
CTCFL, EPOP, G0S2, RASA4, HOXD10, ARHGAP22, LAMA4, PYGO1, SYK, PODXL2, NOTCH1, CXorf49, E2F2, COL5A2, HSPB1, ATP2C2, DDN, F8A3, AIFM2, ACSS1, CRACR2A, PCED1A, IDH3B, TRABD2A, FNDC10

Study: GSE124357
